Organism: Homo sapiens
Source: Enrichr library LINCS L1000 Chem Pert
Set type: genes differentially expressed after treatment with a drug or compound
Resource: https://clue.io/

Up-regulated or higher (218):
HNF4G, PKP3, CACNG4, DNMT3L, APOE, HAGH, GLUL, KCNJ3, AFF1, ACAP1, PPM1H, PAGR1, PLCE1, TNK2, IGHM, CEP76, ANKRA2, RNF34, SH3BP5, CCND2, GLP2R, CAPRIN1, FAM153A, PTK2B, FOXJ2,
HEMK1, FAIM, B4GALNT1, BRD3OS, PTN, ADH5, CARMIL1, CALM3, GRN, BHLHE40, CCDC144A, ZC3H7B, GHR, TBC1D1, SIRT3, DLEC1, EMC7, FN1, ERAL1, TLCD3A, MAN2B1, KNL1, HOMER2, BCL10, ARHGAP22,
AKAP9, CDHR1, ZNF821, HSP90B1, GTF3C2, ADCY2, PSMB8, ITGAV, BMP10, CPD, TRIM13, PHGDH, EN1, COX16, P4HA2, ANKMY1, AGO2, C2CD2L, ODR4, ADIPOR1, CCDC22, HCFC2, ABI2, ABI3BP, AMACR,
ALMS1, B4GALT4, PLS1, AAGAB, ACAN, ABLIM1, CA4, NOSIP, GYS1, STIMATE, DDX31, ATF1, NKAPD1, HSPG2, CDH3, BCL2L14, ELAVL1, STX1A, CGREF1, DHRS7, APOC1, CCR9, EDEM3, FBXL12, EHD2,
CD84, DMWD, AQP1, HDAC6, DMPK, DNAH3, BTN2A2, BAP1, OXSR1, LSM14A, ACSBG1, PRPF18, HDGFL3, CH25H, FLJ42627, RAD51C, DICER1, MELK, GTF2H3, ERG, UBE2C, CACNG5, TKFC, EPOR, ERLIN1,
COPZ2, DYRK2, KIF18B, ATP2B1, AURKA, TCP11L1, AIRIM, REG1CP, ABCA4, KRT4, NPRL2, CCL25, CDC40, NTRK2, CHD1L, CDC5L, REEP5, ARHGAP35, BMP8A, ATG9A, FBL, LAP3, MPC2, CLEC16A, PHKB,
C1orf35, SPACA9, ITM2B, ETV2, CPN2, ARHGAP19, GABRB3, BCKDK, AMZ2, CORO1A, COLGALT2, RTCB, DPYSL3, HOXD1, AP2S1, ATP11A, HNRNPH3, TPP1, ZNF586, EIF1AX, EI24, CENPI, GOLGA2, RAD50, CNPY2,
AKR1B1, DENR, HSPH1, C11ORF48, CRELD2, CLDN15, AASS, CSF3R, TAF4, IPO9, CAPN10, APOO, DKK3, DTL, JPT2, CLDN7, ZNF83, SMC1A, PLSCR3, SORBS3, VWA7, APEH, NOTCH1, SOX11, BAG4,
ABCC6, ESR1, KIRREL1, HNRNPAB, BIRC2, RABL6, GBP2, ART1, CACNA1D, MARS1, FOXG1, ABR, IFT122, HIGD1B, ATP1A1, CSF2RA, NPRL3, NPBWR2

Down-regulated or lower (100):
- ABCE1 (ATP binding cassette subfamily E member 1)
- ABHD2 (abhydrolase domain containing 2, acylglycerol lipase)
- ACAT1 (acetyl-CoA acetyltransferase 1)
- ACOT7 (acyl-CoA thioesterase 7)
- ADA (adenosine deaminase)
- ADK (adenosine kinase)
- ADRB1 (adrenoceptor beta 1)
- ADRB3 (adrenoceptor beta 3)
- ALDH1B1 (aldehyde dehydrogenase 1 family member B1)
- ALDH3A2 (aldehyde dehydrogenase 3 family member A2)
- ALDOA (aldolase, fructose-bisphosphate A)
- ANAPC5 (anaphase promoting complex subunit 5)
- AOX1 (aldehyde oxidase 1)
- AP1S2 (adaptor related protein complex 1 subunit sigma 2)
- ARF1 (ARF GTPase 1)
- ARHGEF18 (Rho/Rac guanine nucleotide exchange factor 18)
- ARL6IP4 (ARF like GTPase 6 interacting protein 4)
- ARNT (aryl hydrocarbon receptor nuclear translocator)
- ATP2B2 (ATPase plasma membrane Ca2+ transporting 2)
- ATP5ME (ATP synthase membrane subunit e)
- ATP6V1D (ATPase H+ transporting V1 subunit D)
- B4GALT1 (beta-1,4-galactosyltransferase 1)
- BCL6 (BCL6 transcription repressor)
- BDH1 (3-hydroxybutyrate dehydrogenase 1)
- BLTP2 (bridge-like lipid transfer protein family member 2)
- C2 (complement C2)
- CALCRL (calcitonin receptor like receptor)
- CCNA1 (cyclin A1)
- CDC14B (cell division cycle 14B)
- CFLAR (CASP8 and FADD like apoptosis regulator)
- CLEC1B (C-type lectin domain family 1 member B)
- CLINT1 (clathrin interactor 1)
- CPNE6 (copine 6)
- CTNNA1 (catenin alpha 1)
- CTTN (cortactin)
- CXCR5 (C-X-C motif chemokine receptor 5)
- DDR2 (discoidin domain receptor tyrosine kinase 2)
- DDX19A (DEAD-box helicase 19A)
- DGCR6L (DiGeorge syndrome critical region gene 6 like)
- DGKA (diacylglycerol kinase alpha)
- DHX29 (DExH-box helicase 29)
- DNAJC16 (DnaJ heat shock protein family (Hsp40) member C16)
- DNAJC4 (DnaJ heat shock protein family (Hsp40) member C4)
- DPP6 (dipeptidyl peptidase like 6)
- DTNA (dystrobrevin alpha)
- EFHC1 (EF-hand domain containing 1)
- EMP1 (epithelial membrane protein 1)
- ENPP1 (ectonucleotide pyrophosphatase/phosphodiesterase 1)
- EPB41L1 (erythrocyte membrane protein band 4.1 like 1)
- EPB41L2 (erythrocyte membrane protein band 4.1 like 2)
- EPRS1 (glutamyl-prolyl-tRNA synthetase 1)
- ERG28 (ergosterol biosynthesis 28 homolog)
- ETF1 (eukaryotic translation termination factor 1)
- EXTL3 (exostosin like glycosyltransferase 3)
- EYA2 (EYA transcriptional coactivator and phosphatase 2)
- FEM1B (fem-1 homolog B)
- FFAR2 (free fatty acid receptor 2)
- FHL1 (four and a half LIM domains 1)
- FLNB (filamin B)
- GABRE (gamma-aminobutyric acid type A receptor subunit epsilon)
- GAD1 (glutamate decarboxylase 1)
- GAL (galanin and GMAP prepropeptide)
- GALR3 (galanin receptor 3)
- GATA3 (GATA binding protein 3)
- GH1 (growth hormone 1)
- GM2A (ganglioside GM2 activator)
- GNRHR (gonadotropin releasing hormone receptor)
- HAUS5 (HAUS augmin like complex subunit 5)
- HNRNPL (heterogeneous nuclear ribonucleoprotein L)
- ICAM3 (intercellular adhesion molecule 3)
- ICOS (inducible T cell costimulator)
- IFFO1 (intermediate filament family orphan 1)
- IL1R1 (interleukin 1 receptor type 1)
- JADE2 (jade family PHD finger 2)
- KRT31 (keratin 31)
- LHCGR (luteinizing hormone/choriogonadotropin receptor)
- LPGAT1 (lysophosphatidylglycerol acyltransferase 1)
- MRPL19 (mitochondrial ribosomal protein L19)
- NPM1 (nucleophosmin 1)
- NR5A1 (nuclear receptor subfamily 5 group A member 1)
- NRAS (NRAS proto-oncogene, GTPase)
- OPLAH (5-oxoprolinase, ATP-hydrolysing)
- PMS2P5 (PMS1 homolog 2, mismatch repair system component pseudogene 5)
- PPIA (peptidylprolyl isomerase A)
- PSG3 (pregnancy specific beta-1-glycoprotein 3)
- SESN1 (sestrin 1)
- SHLD2 (shieldin complex subunit 2)
- SLF2 (SMC5/6 complex localization factor 2)
- SMARCC1 (SWI/SNF related BAF chromatin remodeling complex subunit C1)
- SMNDC1 (survival motor neuron domain containing 1)
- TALDO1 (transaldolase 1)
- TMEM242 (transmembrane protein 242)
- TRMT13 (tRNA methyltransferase 13)
- UBE3C (ubiquitin protein ligase E3C)
- WSB1 (WD repeat and SOCS box containing 1)
- ZBTB3 (zinc finger and BTB domain containing 3)
- ZNF451 (zinc finger protein 451)
- ZSCAN18 (zinc finger and SCAN domain containing 18)
- ZSCAN2 (zinc finger and SCAN domain containing 2)
- ZWILCH (zwilch kinetochore protein)

Gene set: CPC006 THP1 6H-BRD-K92317137-10.0
